CHD2
Homo sapiens, Harmonizome dataset CM4AI KOLF21J CRISPRi Gene Perturbation Atlas

chromodomain helicase DNA binding protein 2. The CHD family of proteins is characterized by the presence of chromo (chromatin organization modifier) domains and SNF2-related helicase/ATPase domains. CHD genes alter gene expression possibly by modification of chromatin structure thus altering access of the transcriptional apparatus to its chromosomal DNA template. Alternatively spliced transcript variants encoding distinct isoforms have been found for this gene. [provided by RefSeq, Jul 2008] (NCBI Entrez Gene Database, 1106)

Set type: gene perturbation
Association: gene-gene perturbation associations by differential expression of gene A following perturbation of gene B
Measurement: gene expression by RNA-seq

Increased expression (231):
FOXQ1, TNFRSF6B, PGAM4, MUC6, UGT1A8, SSTR1, CNTNAP4, NCF1, GJB5, PDE7B, OLIG1, NANOS2, CABP4, PDE6A, DNAJC5B, SLC6A1, UCN, SLC5A9, LIPN, SLC46A2, BSND, HTR5A, SPINK4, ARMC6, GABRA4,
LBP, UBE2NL, KLLN, CSNK2A3, PRR29, NMUR1, NR4A3, CCDC87, EBI3, DSPP, MAFA, MPO, SPEG, NUGGC, MYOM3, RFPL2, SPRR1B, ADGB, GSG1, PNKD, TTLL2, S100A1, NPIPA3, NFE2, THSD8,
CCER2, SPI1, FRG2C, SPRR2E, USP42, FCMR, LY6H, NDP, SDR16C5, LTF, GBP4, GOLGA6L7, LITAFD, LRRC8C-DT, IFT70B, CIMAP1D, ZNF593OS, H4C14, SPDYE9, SPACA9, G6PC1, GUCY1A1, SPA17, TMEM119, HAL,
PTGDR2, CLDN2, MAP1LC3C, PCDHA7, IL12RB1, OR2A25, SLC22A16, NRN1, NTRK1, ZNF326, NXPE2, TNFRSF14, PLD4, PLB1, SLC12A3, SLC9A3, IL6, CXCL11, TMEM235, IDO2, KCNG4, VSX2, COL7A1, TMEM52B, OR13A1,
CRYBB3, CTAGE1, PTGIR, MAP3K19, IL21R, WFDC6, GOLGA6C, RANBP3L, CCL17, VWA3B, AQP9, CST9, OPRK1, ANKRD62, GNG8, CHRFAM7A, PLA2G4E, KRT15, CLEC7A, PCDHGB1, EBF3, ERICH4, EDN3, ISL1, HOPX,
MOG, CLEC1B, FAIM2, CCNA1, FAM151A, NPY2R, SYT5, SLC17A3, GOLGA8T, OR52N2, NCOA5, F13B, B4GALNT1, P2RX2, LRRK2, CFP, PRPH, HK3, CHIT1, SLC4A1, FCRLB, FCRL2, GDPD3, PHACTR3, NTSR1,
MMP3, MMP10, KIF19, GALNT5, OR51I2, FOXP3, XCR1, SYTL4, IL33, PTCRA, LAMP5, ANXA8, ADAM20, RAB7B, WFDC10A, NUTM2B, OR10G3, AREG, NUTM2F, TXNL4B, TBC1D26, TLR5, PRDX1, NSUN4, TIGAR,
DCUN1D4, MYEF2, ANKRD39, FGF14, PGP, TPST1, VAT1, PRPS1, VRK1, CYGB, PQBP1, EVC2, CHRDL1, MEOX1, PRRT4, NSF, PLAAT3, PLD2, SUPV3L1, LRRC36, CDK1, ACTR3C, HSP90AA1, PTTG1, FAM9B,
CCDC126, PELO, CKMT2, AMMECR1, DDAH2, SRF, TUSC1, GDAP1, ARMCX4, SLC16A2, EMC1, LONP1, ZBTB38, SLC25A15, PSMA4, SPINT2, MAP1LC3A, WDR55, MRPL51, EEF1D, WIZ, OSTF1, STARD10, MEN1, CDK2,
DAGLA, CHN1, H3C11, COA1, ATAD2, TMEM106C

Decreased expression (118):
- VKORC1L1 (vitamin K epoxide reductase complex subunit 1L1)
- ABCA13 (ATP binding cassette subfamily A member 13)
- SHOX (SHOX homeobox)
- KSR2 (kinase suppressor of ras 2)
- FDXACB1 (ferredoxin-fold anticodon binding domain containing 1)
- CD177 (CD177 molecule)
- C4orf50 (chromosome 4 open reading frame 50)
- FBXO32 (F-box protein 32)
- LMO1 (LIM domain only 1)
- CERKL (CERK like autophagy regulator)
- ADIRF (adipogenesis regulatory factor)
- ASB16 (ankyrin repeat and SOCS box containing 16)
- PSD2 (pleckstrin and Sec7 domain containing 2)
- CAPN9 (calpain 9)
- ZNF804B (zinc finger protein 804B)
- ITIH6 (inter-alpha-trypsin inhibitor heavy chain family member 6)
- FMO1 (flavin containing dimethylaniline monoxygenase 1)
- UQCRQ (ubiquinol-cytochrome c reductase complex III subunit VII)
- CXCL1 (C-X-C motif chemokine ligand 1)
- GALNT15 (polypeptide N-acetylgalactosaminyltransferase 15)
- BRINP2 (BMP/retinoic acid inducible neural specific 2)
- ADAD2 (adenosine deaminase domain containing 2)
- FPR2 (formyl peptide receptor 2)
- TIGD3 (tigger transposable element derived 3)
- PTX3 (pentraxin 3)
- GOLGA6L4 (golgin A6 family like 4)
- HSP90AB1 (heat shock protein 90 alpha family class B member 1)
- SCNN1B (sodium channel epithelial 1 subunit beta)
- VAV1 (vav guanine nucleotide exchange factor 1)
- CTSO (cathepsin O)
- UBXN10 (UBX domain protein 10)
- INSYN1 (inhibitory synaptic factor 1)
- C10orf105 (chromosome 10 open reading frame 105)
- GPN2 (GPN-loop GTPase 2)
- PLAAT4 (phospholipase A and acyltransferase 4)
- CSPG4 (chondroitin sulfate proteoglycan 4)
- ECPAS (Ecm29 proteasome adaptor and scaffold)
- FAM167A (family with sequence similarity 167 member A)
- GRIN3B (glutamate ionotropic receptor NMDA type subunit 3B)
- CFAP74 (cilia and flagella associated protein 74)
- TAS2R31 (taste 2 receptor member 31)
- COPS2 (COP9 signalosome subunit 2)
- LOC112694756 (uncharaterized LOC112694756)
- CAPN11 (calpain 11)
- LRP12 (LDL receptor related protein 12)
- KCNV1 (potassium voltage-gated channel modifier subfamily V member 1)
- JAKMIP3 (Janus kinase and microtubule interacting protein 3)
- DERL3 (derlin 3)
- LATS2 (large tumor suppressor kinase 2)
- SHARPIN (SHANK associated RH domain interactor)
- GXYLT1 (glucoside xylosyltransferase 1)
- SPESP1 (sperm equatorial segment protein 1)
- C17orf114 (chromosome 17 open reading frame 114)
- ZNF681 (zinc finger protein 681)
- CBX5 (chromobox 5)
- GTF3C2 (general transcription factor IIIC subunit 2)
- MELK (maternal embryonic leucine zipper kinase)
- NOMO3 (NODAL modulator 3)
- CCDC175 (coiled-coil domain containing 175)
- IFT74 (intraflagellar transport 74)
- SRGAP1 (SLIT-ROBO Rho GTPase activating protein 1)
- SAP25 (Sin3A associated protein 25)
- LIMK1 (LIM domain kinase 1)
- CAPRIN1 (cell cycle associated protein 1)
- PTGR2 (prostaglandin reductase 2)
- CCDC69 (coiled-coil domain containing 69)
- ZNF275 (zinc finger protein 275)
- ADRA1A (adrenoceptor alpha 1A)
- TSLIG2 (tRNA splicing ligase complex subunit 2)
- GARIN5A (golgi associated RAB2 interactor 5A)
- MAP4K4 (mitogen-activated protein kinase kinase kinase kinase 4)
- OLFM2 (olfactomedin 2)
- FZD3 (frizzled class receptor 3)
- ZNF79 (zinc finger protein 79)
- ZNF17 (zinc finger protein 17)
- UBE2E2 (ubiquitin conjugating enzyme E2 E2)
- CAP2 (cyclase associated actin cytoskeleton regulatory protein 2)
- CDK12 (cyclin dependent kinase 12)
- PPP1R3F (protein phosphatase 1 regulatory subunit 3F)
- CLDN3 (claudin 3)
- CYP2J2 (cytochrome P450 family 2 subfamily J member 2)
- TBC1D10B (TBC1 domain family member 10B)
- ISG20L2 (interferon stimulated exonuclease gene 20 like 2)
- ARHGEF19 (Rho guanine nucleotide exchange factor 19)
- SYNGR1 (synaptogyrin 1)
- BICC1 (BicC family RNA binding protein 1)
- PRSS27 (serine protease 27)
- ALDOA (aldolase, fructose-bisphosphate A)
- WDR82 (WD repeat domain 82)
- ZC3H12B (zinc finger CCCH-type containing 12B)
- BCL10 (BCL10 immune signaling adaptor)
- BEST2 (bestrophin 2)
- ARMCX6 (armadillo repeat containing X-linked 6)
- STARD5 (StAR related lipid transfer domain containing 5)
- LIAT1 (ligand of ATE1)
- PDCL3 (phosducin like 3)
- CR2 (complement C3d receptor 2)
- EPHA4 (EPH receptor A4)
- ENKUR (enkurin, TRPC channel interacting protein)
- PCNA (proliferating cell nuclear antigen)
- FNBP1L (formin binding protein 1 like)
- CLPTM1 (CLPTM1 regulator of GABA type A receptor forward trafficking)
- CDCA5 (cell division cycle associated 5)
- H2BC18 (H2B clustered histone 18)
- LRAT (lecithin retinol acyltransferase)
- CUL2 (cullin 2)
- ERBB3 (erb-b2 receptor tyrosine kinase 3)
- FAM228B (family with sequence similarity 228 member B)
- AIMP2 (aminoacyl tRNA synthetase complex interacting multifunctional protein 2)
- AFG2B (AAA ATPase AFG2B)
- RSF1 (remodeling and spacing factor 1)
- ZNF329 (zinc finger protein 329)
- ACADSB (acyl-CoA dehydrogenase short/branched chain)
- ADGRG6 (adhesion G protein-coupled receptor G6)
- CCNJ (cyclin J)
- THSD7A (thrombospondin type 1 domain containing 7A)
- SRSF12 (serine and arginine rich splicing factor 12)
- UCK2 (uridine-cytidine kinase 2)
